Gene list: MGS933 Murine age8wk gastroc mdx Galgt2 AAV treated v WT GSE7863
Species: Mus musculus
Database: Enrichr library SysMyo Muscle Gene Sets
Study: GSE7863
Set type: genes differentially expressed in disease samples or models against controls
Resource: http://sys-myo.rhcloud.com/

Up-regulated or higher (278):
Dclk1, Ifi209, Tnmd, Tyrobp, Smtnl2, Lcp1, Cxcl16, Itgax, Fcrl2, Clec4d, Pfkm, Ppargc1a, Fxyd1, Mpeg1, Smpx, Atp1b4, Ncf4, Ms4a6d, Ccn3, Plac8, Coro1a, Gpr171, Asb18, Mlkl, Shisa2,
C3ar1, Ms4a7, Coro1c, H2-Ab1, Ccdc73, Zfp112, Trim12a, Csf2ra, Abi3bp, Shisal1, Hspb6, Cers6, Cybb, Marveld2, Gm22620, Msr1, Coxfa4l3, Btk, C1qc, Mybpc2, Myh8, Atp6v0d2, Itgb2, Myot, Ptpn6,
Trdn, Pld4, Chodl, St3gal6, Epsti1, Lum, Cd274, Ighm, Asb11, Ctsh, Bst1, AF251705, Scn4b, Ppm1h, H2-T24, Fcgr4, Cep55, Art3, Ms4a6c, Maged2, Slfn2, Eif2s3y, Ifi44, Ctss, 4930403D09Rik,
Klrd1, Mrc1, Lrrc2, Zdbf2, AW112010, Dock2, Clec4a3, Lat2, Laptm5, Slc7a7, Ctxn3, Cyth4, Rbm43, Snx8, Glrp1, Prc1, Clec4n, Hpgds, Coro2a, Ankrd1, Lyn, Lyz2, Igsf6, 2700099C18Rik, Inpp5d,
Trim30d, Acss1, Ccna2, Stat1, Mx1, Prkcb, Gzma, Adam8, Celsr3, Acta1, Csf2rb, Ccl6, Clec7a, Iqgap2, Fcgr3, Ly86, Wfdc18, AB124611, Oas3, Cd3e, Myl4, Cd84, Hpse, Chdh, Abcc9,
Rab29, Myh2, C1qa, 9030619P08Rik, Piwil2, 9130017K11Rik, Htatip2, Esco2, Ckmt2, Serpinb1a, Mss51, Tmem176b, Ky, Amz1, Gal, Casp4, Ly9, Acacb, Tgfbi, Cyba, Oasl1, Myh4, Mndal, Ms4a4b, Hfe,
Gm11716, Ptprc, Gimap8, Col24a1, Irag2, Birc3, Ccl9, Slfn1, Bst2, Cep192, Cd74, Lmo2, Gpnmb, Ddx3y, Parp14, Slamf9, Prune2, Abcg1, Dpt, Havcr2, C3, Myh3, Zfp263, Prr3, Aldh1a1,
Cd33, Sparcl1, Mmp3, Pilra, Apoc2, Trim30a, Cyb561, Papss2, Birc5, Tlcd5, Casq1, Myoz1, Ms4a6b, Tmem176a, Uhrf1, Gm21992, Ifit1, Cmya5, Herc6, Bex1, Sox7, Abcg3, Mpz, Cadps2, Aif1,
Ccr1, Oasl2, Glipr1, Lpxn, Pkib, Morc4, Pf4, Fcgr2b, Rsad2, Dctn5, Fxyd6, Fyb1, Iigp1, Tmod4, Ifih1, Fcer1g, Gm11827, Marchf1, Adgre1, Prex1, Slamf8, Aplnr, Cd24a, Shtn1, Il7r,
Ms4a4c, Tlr1, Adam12, Tmem117, Fabp4, Trim34a, Rac2, Plek, Zbp1, H2-DMb1, H2-Aa, B4galnt2, Tep1, Ddx60, Cd180, Rtp4, Mmp12, Lair1, Cd36, Hoxd9, Pirb, Slc15a3, Rab7b, Thbs4, Cd68,
Aldh1a2, Pvalb, Cd53, Ampd1, Parp2, Cd52, Sh3bgr, Fblim1, Slfn8, Gpr35, Fcgr1, Tbxas1, Pygm, H2-Eb1, Slc37a2, Sypl2, Erln, Slfn4, Cd300lb, Sla, Gpr34, Adgre4, Stxbp2, Trim6, Rassf5,
Rbm47, Fgr, Man1c1
